GRIK2
Homo sapiens, Harmonizome dataset LINCS L1000 CMAP CRISPR Knockout Consensus Signatures

glutamate receptor, ionotropic, kainate 2. Glutamate receptors are the predominant excitatory neurotransmitter receptors in the mammalian brain and are activated in a variety of normal neurophysiologic processes. This gene product belongs to the kainate family of glutamate receptors, which are composed of four subunits and function as ligand-activated ion channels. The subunit encoded by this gene is subject to RNA editing at multiple sites within the first and second transmembrane domains, which is thought to alter the structure and function of the receptor complex. Alternatively spliced transcript variants encoding different isoforms have also been described for this gene. Mutations in this gene have been associated with autosomal recessive mental retardation. [provided by RefSeq, Jul 2008] (NCBI Entrez Gene Database, 2898)

Link: https://ncbi.nlm.nih.gov/gene/2898
Set type: gene perturbation
Association: gene-gene associations by differential expression of gene A following perturbation of gene B
Measurement: gene expression by L1000 assay

Increased expression (250):
SERPINB5 CXCL8 CDKN2A F13A1 TMEM176B CXCL10 TFF3 HOXC6 NUSAP1 SPON2 H1-0 TMEM176A S100A8 PRR7 DKK1 IGFBP2 PDLIM4 SELENOP PRDX2 CIAO3 S100A9 LSM5 APOD TCN1 FKBP11
LYZ SFN CHI3L1 CLEC2B BTF3P11 RUNX1 TNFAIP6 CXCL14 NPY PLSCR1 LOXL1 SPINK1 APOL1 NEAT1 SPAG4 SLC75A1 SPOCK1 YBX3 SYT1 LTF GOLT1B ATP5F1D PPL GLUL PLOD2
GBP2 MXRA5 CD163 MCUB LCK RAD23A COMT CORO1B TMEM158 GSTT1 LMO2 F12 DSG3 IFRD2 MKNK1 PLSCR4 LGALS4 RNASE1 MEN1 ALDH1A3 MS4A6A DDAH1 TSPAN8 THBS2 MCTP1
ASPN PMM2 IKBKE ABHD3 COMP ACSL5 PNKP NUPR1 TAP1 DGKZ BST2 ELOB PITX3 ME3 MME MAEA UBE2L6 TFF2 ARPP21 CCDC86 HEBP2 GATM RAPGEF5 MOXD1 SPRR1B
MEOX2 SLC1A3 MYBPC1 JUNB TAC1 KLF2 TENM1 HNMT FLOT1 PPP1R14B XAF1 IMPA2 CAMKK2 SERPINB4 NNMT HP IFIT3 CAMK2B MAPK6 MX2 ISG20 CREB3L1 IFI6 NOSIP RTP4
CCL20 ISG15 S100A4 SEPTIN11 IDO1 CHN2 ANXA5 FPGS AGT SLC2A5 COQ8A SNTB1 SERF2 SEL1L3 SRPX2 IL15RA H2BC12 ARPP19 ATP8A1 GPR88 CD55 MSRB1 SERPINF1 TPD52L1 RAMP1
DPYD CHRNA1 CEBPB AMACR DAXX KLF6 ZNF22 KRT6B ARHGAP32 COXFA4L2 HLA-B BBLN PKP1 USP18 TMEM87A VSNL1 KRT6A LRIG1 TLE5 ANXA10 FKBP2 POSTN SOD2 IL32 RPL36
DUT CCP110 REXO2 GMDS ETNPPL TSPO HSPB1 GADD45B ZNF281 DCHS1 SF3A2 TBC1D4 CASP4 TPBG SPRY2 ELP5 CFTR CLDN10 ADAP1 ALDH1L1 POU2AF1 BEX1 RGS4 MX1 ANGPTL4
TIMM13 ADAMTS5 MFAP5 KBTBD11 LEF1 ATP6V0E2 PENK CXCR4 ACADVL CLPTM1 RNF128 FADS3 HLA-G CDCP1 IFI44L DRAM1 ETNK1 C1R EGR1 TESC C3 COL5A2 EFR3A HLA-F MYL6B
GABRB1 XPOT DNAJA3 TUBA4A PSMB8 SUV39H1 CAPN6 HSPA4L XIC RAD23B SERPINB9 LGALS8 KRT10 ASPA PDHX VCAM1 TFF1 PSMB9 MCM5 RRAGD DKK4 CRAT MSRA BSCL2 GAREM1

Decreased expression (250):
STK10, PEG10, PCNA, ID1, TFPI2, CDH1, SCNN1A, COL4A5, MATN2, NVL, SIK1, JCHAIN, TM4SF1, ABCG2, MYH10, ID3, BAMBI, EDNRA, NID2, TARBP1, SLPI, ITM2C, EPCAM, FCGBP, CEACAM6,
WDR26, PON2, ZNF331, COL4A6, CYP4B1, BEX4, FBXO21, FLRT3, NFE2L2, ARNT2, TBC1D9, SORT1, SIRT3, LDOC1, SPARC, WT1, GSTM3, XPNPEP1, NDNF, GJA1, MEF2C, CSGALNACT1, DHCR24, CASP10, KYNU,
CLC, CHKB, FTO, EIF1AY, GPX3, CDC42SE1, SLC26A2, NEFH, ACAT2, AQP1, PDE9A, FN1, CETN2, KCNJ16, FGFR2, NTRK2, LBH, CEBPA, INAVA, NXN, THBD, GTPBP8, ACP5, GPRC5A, PIP,
CHRDL1, FAM171A1, YWHAZ, RAP2A, CDS2, EFHD1, RPS4Y1, RIOX2, JAG1, HLA-DQA1, CA4, ALDH5A1, LEPROTL1, PPP1R13B, MICAL2, AVPI1, ID4, PIK3CD, SLC26A3, CSTA, HACD1, MAP4K4, GDI2, ZNF217, CPB1,
LXN, SEMA5A, HLTF, SPOCK2, MS4A12, JADE3, RFC5, MAP1B, ADD3, SCUBE2, FAM234B, CCNF, OPN3, TSPAN7, PBX1, PCYOX1, TEAD1, PTP4A1, NQO1, IGSF3, FOXC1, MID1, OSBPL11, MXI1, GINS1,
NELL1, EIF5A, MCAM, CAV1, RIN2, AKAP12, OGA, CELSR1, AOC3, PDE4D, PDCD4, POGLUT2, NGRN, WFDC1, PEX1, BCAS3, RAD54B, DCT, PFKFB3, GRB7, RASSF2, CHP1, DHRS11, LYPD1, DHDDS,
TENT5C, RGS1, SMYD3, HSD11B2, CYBRD1, BCHE, NR4A2, LAPTM4B, PER3, ATIC, SF3B3, RHOF, ATP8B1, SRPX, FABP1, GPR17, SOX17, RNF144A, TNS1, SLC16A4, TBX2, GATAD1, LGALS2, SLC23A2, MYOF,
TBX3, ITGB3, CALCRL, GNG11, DMTF1, ZNF532, SLC25A13, FERMT2, PCLO, WNT5A, NPIPB3, LANCL1, CLCA1, ARG2, SLC5A6, ARL3, SLC16A6, PANK2, CDC42, NDUFA10, RAMP3, SYNPO, MAN1C1, KCNG1, SKIC8,
PNMA1, SCARA3, SERINC5, KDM5D, PNMA8A, RPS6KA5, KPNA3, SGCE, PTGER2, DUSP5, BRD7, ADARB1, TKTL1, KAZN, MUC16, POLR2D, VIM, CORO1C, SEMA6A, AKR1B1, CLDN3, ARHGEF7, SRSF6, DYNLT1, ATP7A,
FIS1, MSMB, PHLPP2, CREB3L2, LAMB1, SCGB1A1, SCGB1D2, ZSCAN18, CROT, ZG16, TCTN3, ZFP36L2, POGK, DKK3, ATP6V0D1, CALD1, SETD6, AMZ2, ATRN, ADK, TARDBP, CELSR2, SRC, SLC2A3, ZFP36L1
